Atra Ato Apl Vivo GSE94017 2
Mus musculus, Enrichr library RNAseq Automatic GEO Signatures Mouse

Study: GSE94017
Set type: genes differentially expressed between conditions of a GEO RNA-seq study

Up-regulated or higher (250):
Abcg4, Abhd8, Acp6, Adck5, Agpat1, Ajuba, Akt1s1, Ankrd54, Ankrd63, Apba3, Arln, Ass1, Atf5, Atf6b, AW011738, B3gnt3, Banp, Bax, Boc, Bop1, Btbd2, Btnl2, Ca4, Cables1, Caskin2,
Ccdc22, Cd81, Cdk18, Cdkn1a, Cebpd, Chid1, Chtf8, Ciao2b, Cish, Cnmd, Cntnap1, Col11a2, Creld1, Creld2, Ctf1, Cux2, Dagla, Dcakd, Dctpp1, Dhrs7b, Dnaja1, Dnajb1, Dok4, Dqx1, Dusp5,
Dvl2, Dxo, Dynll1, Efnb3, Lbp, Emilin1, Enkd1, Epop, Faim2, Fam117a, Fam222a, Fbxl19, Fbxw4, Ffar2, Fkbp4, Flad1, Fos, Fosb, Gas2l1, Gfi1, Gfod2, Gls2, Gm10382, Gm12918, Gm38999,
Gm4149, GM42419, GM42742, Gm6736, Gm9887, Gna15, Gpaa1, Gpr137, Gpt2, Gtpbp3, Ngb, Gtsf1l, H2ac19, H2af-ps2, H2bc4, H2bc8, H3c4, H4c9, Hcar2, Hdc, Herpud1, Hps4, Hsf1, Hspa1a, Hspa1b,
Hspa5, Hspa8, Hspb1, Hsph1, Hyal2, Hyou1, Ier3, Igfbp4, Ints3, Iqank1, Iqcg, Irf1, Irf2bp1, Irf3, Itga10, Itgb4, Itpka, Josd2, Jund, Kcnd1, Kcnk12, Kctd17, L3hypdh, Lrfn1, Lzts3,
Map3k10, Marchf9, Men1, Mgl2, Mib2, Mogat2, Mogs, Mon1a, Mospd3, Mpi, Mrpl34, Mrpl38, Mrpl53, Mrps12, Mtfp1, Mvd, Mybpc3, Nat14, Neu1, Nfkb2, Niban3, Nkg7, Nlgn3, Nmnat1, Nr2f6,
Nxn, Nxnl1, Oas1h, Ogfod2, Orai1, Osm, P4ha1, Pcyox1l, Pdf, Pdrg1, Penk, Pex12, Pex6, Pgp, Phlda1, Pla2g15, Pla2g4c, Plcb3, Plin3, Plk3, Plod3, Plppr2, Ppfia3, Ppp1r10, Ppp1r13l,
Ppp1r35, Ppp2r5b, Prkcsh, Prmt2, Prpf40b, Prr18, Prss53, Psd, Psenen-ps, Ptov1, Pycr3, Pygo2, Rac3, Rbm10, Rbm14, Rbm38, Rnd1, Zfp36, Rpl10a-ps1, Rpl15-ps3, Rras, Rtn4r, S1pr3, Saa3, Samd1,
Scarf1, Sdf2, Sdf2l1, Sfpq, Sh2b2, Sh3bp1, Sh3gl1, Siah2, Six5, Slc16a13, Slc26a6, Slc27a3, Slc39a13, Slc39a2, Slc4a5, Snai3, Socs1, Socs3, Sox12, Spef1, Spns2, Spout1, Stk16, Syvn1, Tas1r1,
Tbkbp1, Tgfb1i1, Thap2, Thap3, Tm6sf2, Tmem108, Tmem221, Tmem273, Tmem39b, Tmem53, Tnfsf14, Tsen54, Ttll3, Tubg1, Tufm, Tulp2, Tysnd1, Ubfd1, Unc119, Unc13a, Vamp5, Vegfb, Yjefn3, Zng1, Znhit1

Down-regulated or lower (250):
Il2rb, Tns1, Cd22, Lpl, Ctss, Igkv8-28, Ly86, Hmox1, Gimap6, Col1a2, St3gal5, Dapk1, Mcoln2, Prr5, Ripor3, Atp6v0d2, Slamf8, Tlr13, Igkv2-137, Synpo, Igha, Cttnbp2nl, Epb41l1, Gata2, Tmem176a,
Cd7, Galnt10, Trbc1, Nid2, Zfpm1, Igkv6-17, Slc9a9, Myo10, Bicc1, Il6st, Ctsl, Igf2r, Gpr137b, Zcchc24, Tjp2, Shtn1, Aig1, Adgrg6, Rab3il1, Crispld2, Cd36, Igkc, Sbf2, Septin8, Cyp11a1,
Camk1d, Ctsk, Btbd3, Col12a1, Neurl1b, Eln, Sdc4, Maf, Jchain, Marcks, C1qa, Gimap4, Gm9762, Alcam, Lgmn, Epx, F2r, Mcpt8, Olfm1, Aldh1l1, Hhipl1, Kbtbd11, Myof, Tspan10, Chd3,
Eya2, Igfbp5, Gimap5, Fads3, Ighm, Evl, Slc7a8, Col5a2, C1qc, Aldh1a2, Cd74, Ckb, Ece1, Plk2, P2ry14, Padi2, Slc6a8, Mmp12, Zfp518b, Fabp4, Cd4, Calu, Retreg1, C3ar1, Tbc1d16,
Ighv1-72, Pltp, Eng, Rgl1, Col4a1, Plbd1, Ly9, Dusp22, Adap2, Il18rap, Tgfbi, Marchf1, Igkv1-110, Myo1e, Pitpnm2, Prg2, Fam110c, Klrd1, H2-Ab1, Itga2b, Jade2, Ikzf3, Fbln5, Jaml, Zfp36l1,
Bgn, Trim29, Pkdcc, H2-Aa, Src, B3gnt7, Tmem176b, Sh2d2a, Cd38, Nid1, Lox, Tcf7l2, Sdc1, Thy1, Plxnb2, Mertk, Sorbs3, Adrb2, Sdc3, Slco2b1, Slc38a1, Itgb3, Ear-ps2, Abcb1b, Serpinh1,
Txndc5, Tlr9, Agpat4, Plvap, Msi2, Il7r, Alox12, Sparc, Fcer1a, Large1, Mmp13, Mafb, GM20388, Apoe, Pf4, Sestd1, Cd200, Ptpn3, Npy, Hspg2, Shank3, Agpat3, Slc8a1, Trbc2, Pla2g7,
Cd48, Rab19, Scrg1, Grk3, GM14548, Cxcl14, Gimap3, St6gal1, Nrgn, Id2, Pkp4, P2rx7, Blnk, Ighg2c, Cd3e, Mgp, Pdlim1, Zbed3, Ctsw, Adamts14, Anpep, Acvr1, Plxdc2, Fmnl2, Rarres2,
Ace, Ccnd2, Fstl1, Cdh5, Cd2, Sparcl1, Slc4a1, Cadm1, Bmp1, Col6a2, Atf3, Plpp3, Col6a1, Tmsb10, Cpa3, Bex1, Col3a1, Ighg1, Itgax, Rin2, Mras, Ptafr, Gpnmb, Rhoc, Cxcl12,
Frmd4b, Aebp1, Serping1, Tmem109, Sash1, Ablim1, Adgrf5, Aqp1, Mdfic, Igfbp3, Loxl1, Errfi1, Ighg3, Prss34, Ppfibp2, Plxna1, Col1a1, C1qb, Basp1, Fam78b, Fzd4, Hmgn1, Cd33, Igfbp7, Rras2
